Organism: Homo sapiens
Source: Enrichr library LINCS L1000 Chem Pert
Set type: genes differentially expressed after treatment with a drug or compound
Resource: https://clue.io/

Up-regulated or higher (58):
- SIKE1 (suppressor of IKBKE 1)
- CHIC2 (cysteine rich hydrophobic domain 2)
- CD81 (CD81 molecule)
- AMT (aminomethyltransferase)
- CLN3 (CLN3 lysosomal/endosomal transmembrane protein, battenin)
- STAT5B (signal transducer and activator of transcription 5B)
- NQO2 (N-ribosyldihydronicotinamide:quinone dehydrogenase 2)
- CCND2 (cyclin D2)
- ATAD2 (ATPase family AAA domain containing 2)
- ALDH18A1 (aldehyde dehydrogenase 18 family member A1)
- CEP97 (centrosomal protein 97)
- MYLK (myosin light chain kinase)
- C5 (complement C5)
- AGPAT2 (1-acylglycerol-3-phosphate O-acyltransferase 2)
- APOE (apolipoprotein E)
- CRTC3 (CREB regulated transcription coactivator 3)
- HSPH1 (heat shock protein family H (Hsp110) member 1)
- ERGIC3 (ERGIC and golgi 3)
- PTK2B (protein tyrosine kinase 2 beta)
- RFPL2 (ret finger protein like 2)
- RGS5 (regulator of G protein signaling 5)
- ATP5MJ (ATP synthase membrane subunit j)
- ALDOB (aldolase, fructose-bisphosphate B)
- SYNGR3 (synaptogyrin 3)
- OXCT1 (3-oxoacid CoA-transferase 1)
- MAB21L1 (mab-21 like 1)
- BNC2 (basonuclin zinc finger protein 2)
- ANKRD12 (ankyrin repeat domain 12)
- HEG1 (heart development protein with EGF like domains 1)
- CASKIN2 (CASK interacting protein 2)
- ABCA1 (ATP binding cassette subfamily A member 1)
- P4HA2 (prolyl 4-hydroxylase subunit alpha 2)
- EP300 (EP300 lysine acetyltransferase)
- ERLIN1 (ER lipid raft associated 1)
- RETREG2 (reticulophagy regulator family member 2)
- AMZ2 (archaelysin family metallopeptidase 2)
- RPL18 (ribosomal protein L18)
- CRYGC (crystallin gamma C)
- H2BC4 (H2B clustered histone 4)
- AP3S2 (adaptor related protein complex 3 subunit sigma 2)
- LOXL1 (lysyl oxidase like 1)
- MBNL2 (muscleblind like splicing regulator 2)
- STX1A (syntaxin 1A)
- ODR4 (odr-4 GPCR localization factor homolog)
- PRB1 (proline rich protein BstNI subfamily 1)
- PLXNA1 (plexin A1)
- LYRM1 (LYR motif containing 1)
- EDA2R (ectodysplasin A2 receptor)
- CANT1 (calcium activated nucleotidase 1)
- PRX (periaxin)
- IQGAP1 (IQ motif containing GTPase activating protein 1)
- CRY2 (cryptochrome circadian regulator 2)
- ADH5 (alcohol dehydrogenase 5 (class III), chi polypeptide)
- HACD3 (3-hydroxyacyl-CoA dehydratase 3)
- EI24 (EI24 autophagy associated transmembrane protein)
- TFDP1 (transcription factor Dp-1)
- DAXX (death domain associated protein)
- ASIC2 (acid sensing ion channel subunit 2)

Down-regulated or lower (23):
- ACOX1 (acyl-CoA oxidase 1)
- ZYX (zyxin)
- PPP1R7 (protein phosphatase 1 regulatory subunit 7)
- DICER1 (dicer 1, ribonuclease III)
- DOCK9 (dedicator of cytokinesis 9)
- ZNF93 (zinc finger protein 93)
- COPB2 (coat protein complex I subunit beta 2)
- MAPKAPK2 (MAPK activated protein kinase 2)
- PLXND1 (plexin D1)
- ZRSR2 (zinc finger CCCH-type, RNA binding motif and serine/arginine rich 2)
- ZSCAN12 (zinc finger and SCAN domain containing 12)
- DPT (dermatopontin)
- CLINT1 (clathrin interactor 1)
- IL16 (interleukin 16)
- CHMP6 (charged multivesicular body protein 6)
- SPTAN1 (spectrin alpha, non-erythrocytic 1)
- ALDH3B1 (aldehyde dehydrogenase 3 family member B1)
- ZZEF1 (zinc finger ZZ-type and EF-hand domain containing 1)
- CPNE3 (copine 3)
- GZMK (granzyme K)
- ZSCAN16 (zinc finger and SCAN domain containing 16)
- SMNDC1 (survival motor neuron domain containing 1)
- CMPK1 (cytidine/uridine monophosphate kinase 1)

Gene list: CPC008 VCAP 24H-ncgc00182364-01-10.0
